CPC009 A549 6H-BRD-K81814927-10.0
Homo sapiens, Enrichr library LINCS L1000 Chem Pert

Set type: genes differentially expressed after treatment with a drug or compound
Resource: https://clue.io/

Up-regulated or higher (136):
ACOX1, ADCK2, AGER, ALG8, ANGEL2, ANKRD34C, AP1S1, APAF1, APOE, ATP6V0A1, ATXN2L, BBIP1, BCAR3, BCKDHB, BRD3OS, C2CD2L, CARMIL1, CCDC25, CCDC91, CDC14A, CEP72, CMAS, CNOT3, CNOT8, COL4A3,
COLGALT2, COPS7B, CPSF7, DCAF11, DECR2, DNAJC6, DOCK6, DTNA, DTX2, ECPAS, EHBP1, FUBP1, GCLC, GTF2H2B, HAVCR1, HNRNPA3, HSPA1L, HSPG2, HTR5A, HUNK, HUS1, IDH3A, IDH3B, IDS, IER3IP1,
IFI44L, IFNW1, IFT122, IFT81, IGFALS, IL16, IL22RA1, IL27RA, INF2, INPP5B, INTS9, IQCC, ITGA2, ITGA2B, ITGA4, ITGB4, ITPR1, ITSN1, JUN, KATNA1, KCNMA1, KCNQ2, KCTD7, KIAA0509, KRT31,
LAMA2, LAMB4, LIMCH1, LIN7A, MACO1, MAGOHB, MARS1, MRFAP1L1, MSX1, NAV2, NEU2, NEUROD6, NOP14-AS1, NOS2, NPHP4, NPHS1, NPHS2, NPM1, NPR2, NPY, NR0B1, NR0B2, NR2E3, NR3C1, NR4A3,
NRXN2, NTRK2, OR10J1, P2RY2, PHC1, PPFIBP2, PPIA, PRNP, PRPF18, PRR14, PSG3, PTMA, PVR, REEP4, RENBP, RGS9, RNF19B, RREB1, SHTN1, SYNRG, TAFAZZIN, TAPBPL, TBC1D1, TCF12, TFCP2,
TG, TGFBR2, TGM3, TM4SF1, TM9SF1, WASHC3, WSB1, XK, ZBTB24, ZKSCAN4, ZNF329

Down-regulated or lower (131):
ABCF1, ABLIM1, ACAT1, ADAM11, ADH5, ADH7, AGK, AGL, AIMP2, AMACR, AMDHD2, ANGPTL2, ANKRD10, ANO1, ANO2, AQP4, ARHGAP25, ARHGAP44, ARID3B, ASMT, ATG12, ATP2C1, ATP8B4, ATXN7L1, B3GALT1,
BACH1, BHLHE40, BHMT, C3, CACNA1I, CALM1, CALU, CASP3, CBFB, CCN2, CCNT2, CCR9, CENPM, CHI3L1, CHIC2, CIB2, COL10A1, COL9A2, COPS7A, CSTF1, CTF1, CTRL, CYB561, CYLD, DAP,
DAXX, DDX19A, DENR, DEPDC5, DMAC2L, DMP1, DNAJA3, DNM1, DPYSL3, EED, EGFR, EGR4, EHD1, ELAC1, EML3, EPO, ERAP1, ERLIN1, ESR1, ESRRA, FAM13A, FBXL6, FKBP8, FLOT1, FOXG1,
FPR3, GABRB2, GAL, GHITM, GJB1, GNA12, GPAA1, GYG2, HDGFL3, HEG1, HEMK1, HROB, HSF1, IGHM, IL6, JADE2, JMJD6, KIF14, KLHL21, LIPA, LPGAT1, METRN, MMP1, MNAT1, NOSIP,
NPC1, NR1I2, OXA1L, PCM1, PIK3R4, PLAAT1, PLSCR3, PRDX6, PRPF31, PSIP1, PSMD2, PTK2B, PYCR1, RFPL2, RHOV, RPN1, RXYLT1, SESN1, SFN, SGF29, SH3BP5, SKIC2, SLC52A1, SNHG20, SORBS3,
SQOR, STAT3, STAT5B, USP14, VPS28, ZNF586
